Organism: Mus musculus
Source: Enrichr library RNAseq Automatic GEO Signatures Mouse
Set type: genes differentially expressed between conditions of a GEO RNA-seq study

Up-regulated or higher (250):
Slc25a18, Ms4a3, Clip1, Rasal1, Nuak2, Mgst1, Clk4, 1700012B09Rik, Tfpi2, Spef1l, Celsr1, Siglece, Bambi-ps1, Soat1, Mrgpra2b, Gng3, Slc4a1, Slc28a2, Zfp111, Rnf217, Atrn, Slc1a5, Ctsg, Serpinb1a, Mthfr,
Rab34, Ovgp1, Cybb, Neu1, Sh3pxd2b, Gla, Zdhhc2, Camk2b, Gstm1, Hba-a1, Chd7, Ttc39c, Gsr, Mybl2, Znfx1, Anxa2r1, Cdk8, Fndc3b, Glt1d1, Hsd11b1, Jag1, Hells, Hbb-bs, Tmem248, Tigar,
Dynlt5, Nlrp12, Preb, Mgam, Anxa1, Ggta1, Palm, Ncf1, Ero1a, Pam, Tfec, Pvr, Prom1, Wfdc21, Slc6a9, Myo5a, Lmo1, Ncf2, Homer1, Appl2, Mapk13, H2bc21, Mgl2, Smpd2, Gusb,
Gm11870, Slc75a1, B4galnt1, Csf2rb, Gmip, Pi16, Cherp, Rps6ka1, Atp1a3, Laptm4b, Tiparp, A630001G21Rik, Myo1g, E2f2, Trem3, Ric1, Sestd1, Sntb2, Cgas, Irak1, Slc68a1, Tnfaip6, Slc49a4, Ttc21a, Hba-a2,
Hs6st2, Gm6736, Fam169a, Palb2, Rgcc, Aldh5a1, Cd63, Cracr2b, Dtx1, Prss16, Pde8a, Lpar2, Gda, Tcirg1, Fcgr2b, Pcdhgc3, Slx4, Slc7a6, Hip1, Tirap, Nt5dc2, Slc7a2, Sema6b, Slc38a2, Inppl1,
Tnfrsf1a, Gxylt1, Clec4e, Rragd, Baz1a, Gspt2, Cep152, Tnk1, Plekhg6, Tm6sf1, Chst13, Zfp105, Prkar2a, 9930111J21Rik1, Cnnm1, Nrp2, Acp5, Matn4, Entpd1, Celsr3, Grn, Lpcat4, Igsf6, Ptpru, Tmed8,
Cebpb, Atp6v1a, Polk, Fam135a, Sptlc2, Gpc3, Fbrs, Man2a2, Tspan5, Gfi1, Kif21a, Map3k15, Stard5, Brpf1, Esr1, Spsb4, Gadd45b, 1600014C10Rik, Tnfaip1, Afap1, Lpgat1, Dennd11, Fads6, Gstm6, Nckipsd,
Slc25a37, Ccdc149, Slc28a2b, Sox6, Ppm1e, Pde1b, Plod1, Tcea2, Pnkp, Elmo1, Oas1g, Alas2, Pik3ap1, Clec5a, Tbkbp1, Casz1, Slco3a1, Map3k5, Rilpl2, Nat8l, Pkd2, Slc22a4, Adam15, Pfkfb4, Csf3r,
Macroh2a2, Mrgpra2a, Pmaip1, Sgms2, Ttll4, Bace1, Frmd4a, Cd14, Ebi3, Itpripl2, Tespa1, Rhou, Dmxl2, Gpi1, Ifnar1, Ugt8a, Dmkn, Sh2b1, Anxa3, Dab2, Dna2, Pgs1, Nostrin, App, Pcyox1,
Traf3, Svip, Luzp1, Atad5, Cebpd, Maged1, Incenp, Pde2a, Card9, St14, Fkbp5, Tmx4, Gm14335, Ncoa7, Trim10, Ccno, Dmc1, Lrp8, 4930523C07Rik, Nfkbid, Vat1, Aopep, Ptk7, Sowahc, Hp

Down-regulated or lower (250):
Narf, Mboat2, Ca1, Selenbp1, Plxnc1, Frmd4b, Galnt10, Nherf4, Mff, Sdsl, Nadk2, Plpp7, Aplp2, Hps1, Aqp11, Smox, Atp6v0a4, Ccdc91, Epdr1, Pdcl, Spon2, H2bc15, Tubb2a, Dpf3, Vstm5,
H2bc7, Acsl6, Cyp1a1, Sh2d4a, Ptpn14, Lonp2, Susd2, Frat2, Rab37, Col5a1, Smyd3, Aqp9, Cracd, Ces2g, P2ry1, Mrpl54, Wdsub1, Thumpd3, D7Ertd443e, Nck2, Lyrm4, Cxxc5, Dapk1, Plekhg5, Pip4k2c,
Casp3, Csrp3, Plvap, Fam110b, Abcb4, Pgm2l1, Sqor, Tspan8, Armcx1, Nfe2, Smim8, Tceal1, Igha, Actg2, Plp1, Slc22a3, 2900026A02Rik, Prelid2, Armcx6, Rela, Dnah12, Clstn3, Fam162a, 2610528J11Rik, Kdm4b,
Immp1l, Mettl8, Arrb1, D030025P21Rik, Slc45a4, Ccny, Bmal1, Nedd4, Stradb, Zdhhc13, Dtx3, Jchain, Tsen15, Tspan13, Dynlt3, Smpd1, Pja1, Akap6, Slc12a2, Por, S1pr1, Mettl18, Mthfd2l, Gml2, Kyat1,
Txnl1, Mtss1, Bnip3l, Arhgef25, Rhbdd3, Tfcp2, Slc45a3, Kdm5b, Neb, Acss2, Cryl1, Enpp5, Pde10a, Gimap6, Cdcp1, Trp53inp1, AI854703, Acsl5, Cenpa, Prss50, Ugcg, Sapcd1, Trip6, Ldb1, Rabgap1l,
Pccb, Mns1, Lrrc24, Grhpr, Serf1, H1f3, Tbcd, Frat1, Nipsnap2, Zfp831, Mta3, Spryd4, Plscr1, Fzd7, Gimap9, Slc26a1, Prkaca, Fbxl13, Dmac1, Tuba1a, Spry4, Stxbp1, H4c14, Slc25a21, Golph3,
Ephx2, Rab4a, Aldh1a7, Adamts3, Dmap1, Lyve1, Gnb4, Add3, Igkv8-16, Tmcc2, Optn, Adck5, Sphk1, Tceal3, H1f4, Meak7, Tmem140, Fam131b, Il27ra, Pdk2, Cog6, Otud7b, Lpin1, Hdac7, Lmcd1,
Sun1, Ighv1-19, Aplf, Ak3, Czib, Scyl2, Sfrp4, Lpin2, Epha4, Mapk9, Ccdc68, Amigo2, Tgfbr3, Tfpi, Synpo2, Grb10, Prkra, Ripor2, Sh2d4b, Arap3, Gdf3, Gramd1c, Map7, Pitpnc1, Dguok,
Lrrn3, Ttc39b, Alkbh7, Chchd6, Obscn, Klhl22, Jak2, Cass4, Net1, Ttc3, Alox5, Ccdc171, Gna15, Igf2r, Foxo3, Or6p1, Casp6, Chchd7, Cnp, Smim13, Btnl9, Slc6a19, Tnnt1, Apoe, Aox4,
Map1lc3b, Add1, Ubl5, Ltbp2, Smad3, Pgm1, Sardh, Gjb2, Dnah10, Slc38a5, Gata1, Draxin, Decr1, Trib2, Arsg, Diablo, Lrig1, Rida, Zg16, Septin8, Evi5l, Ptpn13, Cd248, Birc2, Adgre5

Gene set: Casein Disrupts Efficacy Immunotherapy GSE117712 1
Study: GSE117712
